Organism: Rattus norvegicus
Source: Enrichr library DrugMatrix
Set type: genes differentially expressed in rat or human cells and tissues after a compound
Resource: https://ntp.niehs.nih.gov/drugmatrix/

Up-regulated or higher (247):
Abcf1 Abi1 Acly Acta2 Acy1 Adh1c Adipor2 Agt Alb Anapc11 Anp32a Anpep Anxa5 Apoa2 Apoa5 Atp2b1 Atp6ap2 Atp6v0b Atp6v1a Atp6v1c1 Atp6v1f Atp6v1h Banf1 Bri3 C9
Camk1 Canx Casp7 Ccdc86 Ccng1 Ccnt2 Cd14 Cd63 Cdc42 Cdv3l1 Cfl1 Cldnd1 Cnot8 Cnppd1 Comt Copz1 Cox17 Creg1 Csde1 Ctsl Cuta Cyp2c6 Cyp2e1 Cyp3a23-3a1 Cyp51
Dars1 Ddx24 Dennd5a Desi2 Dgat2 Dio3 Dnajb9 Dnajc3 Dnase2b Dohh Dot1l Dpp7 Dus1l Eef1b2 Eef2 Egln1 Eif2s1 Eif2s2 Eif3a Eif3g Eif3h Eif5 Eml2 Etf1 Fads1
Fam162a Fam32a Fkbp1a Fosl1 Fth1 G6pd Gabarap Gadd45a Gc Glmp Glod5 Gpnmb Grn Gsta2 H1f0 Hadhb Hbp1 Hectd1 Hip1r Hmgcr Hmgcs1 Hmox1 Hnrnpf Hsd3b7 Hspa5
Hspa8 Hspb8 Idi1 Isg20l1 Isy1 Jagn1 Jtb Kcna2 Klf4 Klf6 Kmt5a Lamp1 Lamp2 Lamtor1 Lcn2 Lgals3 Maml3 Map2k1 Map2k5 Map3k12 Mapk6 Med1 Mpp1 Mrpl45 Mrpl53
Mrps18b Mrto4 Msmo1 Mtdh Mvd Mvk Nap1l1 Nbn Ndrg1 Nme2 Nop53 Npc2 Npm1 Nr0b2 Nsa2 Nsun2 Ntmt1 Nudc Nupr1 Odc1 Oser1 Ostf1 P2ry2 Paics Papola
Pdcd6 Pdrg1 Pelo Pgk1 Phlda3 Plin3 Pmm2 Pmvk Prelid1 Prph Psma4 Psma5 Psmb3 Psmb7 Psmd12 Psmd4 Pts Ran Rbm25l1 Rbm3 RGD1561181 RGD1565157 Rhoa Rnasek Rnaset2
Rnf10 Rnh1 Rpl10 Rpl10a Rpl12 Rpl23 Rpl29 Rpl32 Rpl6 Rps10 Rps11 Rps15 Rps17 Rps3a Rps5 Rps6 Rsad2 S100a10 Sars1 Sat2 Sc5d Sdf2l1 Secisbp2l Sephs2 Serpina3c
Serpina3m Sft2d1 Sgta Shmt2 Skap2 Slc17a5 Slc22a1 Slc2a1 Slc35f5 Slc3a2 Sod2 Srrm2 Srxn1 Stk10 Swi5 Tatdn2 Tcp1 Tecpr1 Timcc Timm13 Timm8a1 Tmbim6 Tmed7 Tmem254 Tmem256
Tnpo3 Tob2 Tpp1 Tprg1l Trex1 Tsn Tuba1b Tubb5 Txndc12 Uap1l1 Ube2b Usf2 Usp5 Utp3 Vdac2 Vegfb Wbp1l Wbp2 Wdfy1 Yae1 Ybx1 Zwint

Down-regulated or lower (353):
A2m, Abcb11, Acaa2, Acad8, Acadl, Acads, Acadvl, Acta1, Adi1, Adss2, Adtrp, Auh, Agrn, Akr1a1, Akr1c14, Akr1d1, Akr7a3, Alad, Aldh3a2, Ammecr1l, Ankrd13c, Anp32e, Apoa1, Apoc1, Apoe,
Arf4, Arhgap8, Arl2bp, Arl6, Arl6ip5, Armc10, Asgr1, Atp5f1c, Atp5f1d, Atp5mc3, Avpr1a, Baat, Babam2, Bcap31, Bmp1, Bsg, Btbd1, Btbd2, Bzw1, C13h1orf115, C1h11orf58, C2, C3, C4bpa, C4bpb,
Ca3, Calm2, Calm3, Cav1, Cavin3, Ccdc47, Ccl2, Ccn2, Ccz1, Cd1d1, Cd276, Cd302, Cdc50a, Cdh1, Cdipt, Cdo1, Cfi, Cib1, Clp1, Clu, Cnn3, Cnp, Coa5, Col4a5, Copb2,
Cops9, Cp, Cpb2, Crot, Cryab, Crym, Csrp1, Cth, Ctnnal1, Ctsc, Cxcl16, Cyb5a, Cycs, Cyp1a2, Cyp2c22, Cyp4f6, Dab2ip, Dcakd, Ddi2, Ddx42, Decr1, Dhrs1, Diaph1, Dlc1, Dnpep,
Dpagt1, Dpp4, Dram2, Dusp3, Dync1i2, Dync1li2, Dynll1, Dynlt3, Ebpl, Echdc2, Eci3, Ehd1, Ei24, Eif2b4, Emc10, Enc1, Enpp3, Ephx1, Ermp1, Fabp7, Fbxo9, Fbxw5, Fetub, Fez2, Flna,
G3bp2, Gamt, Gbe1, Gjb1, Glul, Glyatl2, Gnb1, Gpm6a, Gstm1, Gsta3, Gstp1, Gstt3, Guk1, Gusb, Gypc, Hadh, Hao2, Havcr1, Higd2a, Hmgn1, Hmgn3, Hnrnpk, Hnrnpm, Hp, Hprt1, Hsbp1,
Hsd17b6, Ilk, Immt, Itih3, Itih4, Jun, Kat2b, Kdelr2, Khk, Lage3, Lamtor2, Laptm4b, Larp7, Ldha, Ldhd, Lhpp, LOC100910973, LOC120101643, LOC685548, Lurap1l, Lyplal1, Mal2, Maob, Marchf6, Marcksl1,
Mat2b, Mdh2, Mfge8, Mgat1, Mgmt, Mif, Mpc1, Mpnd, Mrfap1, Mrpl17, Mrps33, Mrps35, Mrps7, Msrb1, Mtarc2, Mterf4, Mxd4, Myadm, Myh9, Nap1l4, Naxe, Ndufa3, Ndufa5, Ndufb11, Ndufs7,
Nedd4, Nfe2l2, Nipsnap1, Nipsnap3a, Nlgn2, Nme3, Nnt, Nr1h4, Nrep, Ola1, Orm1, Osgin1, Pah, Palm2akap2, Pawr, Pcbp1, Pdlim1, Pecr, Perp, Pfdn5, Pgap6, Pkdcc, Pkp2, Plbd2, Plpbp,
Pon2, Ppfibp1, Ppp2cb, Prdx1, Prdx2, Prdx4, Prkd3, Proc, Psma2, Psmb10, Psmb9, Psmd2, Psme1, Psme2, Ptgr1, Ptpn11, Pttg1ip, Pyroxd2, Rack1, Rarres2, Rbbp7, Rbm10, Rbm39, Rbm8a, Rbp1,
Reep6, Reln, Rexo2, RGD1564906, Rhoc, Rnase4, Rnf128, Rnf5, Rnls, Rpl39, Rps19, Rps20, Rps8, Rras2, Rrp7a, S100a16, Sdhd, Selenbp1, Selenof, Selenop, Selenow, Serbp1, Serpina10, Serpina3n, Serpinb9,
Sert1, Sft2d2, Sh3bgr, Shfl, Slain2, Slc22a18, Slc25a3, Slc39a4, Slc40a1, Snrnp27, Snrpel1, Snw1, Snx3, Sod1, Sorbs1, Sorbs2, Spp2, Sptbn1, Sqor, Srd5a1, Srsf11, Stap2, Stard10, Stard7, Stmn1,
Stradb, Stt3b, Suclg1, Sult1a1, Tagln, Tagln2, Tcea3, Tceal8, Tes, Tfrc, Tgm2, Tle5, Tm4sf4, Tmed9, Tmem128, Tmem134, Tmem176a, Tmem205, Tmem222, Tmem43, Tnip1, Tns1, Tpm4, Tpt1, Tram1,
Trappc1, Trappc13, Tsen34, Tspan12, Tspan3, Tst, Ttyh3, Tubb4b, Uba2, Ubl3, Ugdh, Ugp2, UGT1A6, Ugt2b15, Upb1, Uqcrc2, Urah, Use1, Usp14, Vegfa, Vmp1, Vtn, Wdr1, Xpo7, Yipf1,
Zfand6, Zfp36l1

Gene set: Fluphenazine-45 uM in DMSO-Rat-Primary rat hepatocytes-1d
